# BRD-A02481876_Importazole_MDST8_6.0_h_60.0_um

Organism: Homo sapiens
Source: Harmonizome dataset LINCS L1000 CMAP Signatures of Differentially Expressed Genes for Small Molecules
Set type: small molecule perturbation
Association: gene-small molecule associations by differential expression of gene following small molecule perturbation
Measurement: gene expression by L1000 assay

Increased expression (90):
1060P11.3, ABCA8, ADIPOQ, ADIRF, ANKRD10, ASNS, ATF3, ATF4, CCNG2, CD14, CD58, CITED2, CLDN3, CLDN7, CRYAB, DDIT4, DEPP1, DEPTOR, DNAJB2, ELF3, EMX2, FABP4, FCGR2A, FCGR2B, FCGR2C,
FHL1, FRY, FXYD3, GADD45A, GAGE3, GALNT12, GIMAP6, HAPLN1, HERPUD1, HMOX1, HOOK2, HOXB7, HS3ST1, HSD17B11, HSPA1A, HSPA6, ID1, IGFBP2, IGFBP6, ITM2A, KLHL24, KRT7, LCP2, LGALS4, LPAR6,
MAGEA3, MAGEA6, MAN1A1, MFAP5, MSLN, NFIL3, PCK1, PDGFRL, PDLIM3, PGGHG, PLAAT3, PLS1, PMAIP1, PNP, PROM1, PSCA, PSPH, PTGIS, PTGS2, RBP4, RCAN1, RCBTB2, RNASE4, SCGB2A1, SCNN1A,
SLC27A2, SLCO4A1, SPP1, ST18, TESC, TICAM1, TMT1A, TNFAIP6, TNNT1, TOB1, TSPAN7, TSPAN8, UBQLN2, VEGFA, XBP1

Decreased expression (89):
- ALCAM (activated leukocyte cell adhesion molecule)
- ARID4B (AT-rich interaction domain 4B)
- CALD1 (caldesmon 1)
- CAST (calpastatin)
- CAV1 (caveolin 1)
- CCL2 (C-C motif chemokine ligand 2)
- CCNA1 (cyclin A1)
- CCNB1 (cyclin B1)
- CCND2 (cyclin D2)
- CCNE2 (cyclin E2)
- CD44 (CD44 molecule (IN blood group))
- CDC25A (cell division cycle 25A)
- CDCA4 (cell division cycle associated 4)
- CEMIP2 (cell migration inducing hyaluronidase 2)
- CH25H (cholesterol 25-hydroxylase)
- CHD9 (chromodomain helicase DNA binding protein 9)
- CHMP4A (charged multivesicular body protein 4A)
- CLCA2 (chloride channel accessory 2)
- CLTC (clathrin heavy chain)
- COL1A1 (collagen type I alpha 1 chain)
- COL1A2 (collagen type I alpha 2 chain)
- COL3A1 (collagen type III alpha 1 chain)
- COL4A1 (collagen type IV alpha 1 chain)
- COL4A2 (collagen type IV alpha 2 chain)
- COL4A5 (collagen type IV alpha 5 chain)
- COL5A1 (collagen type V alpha 1 chain)
- COL6A3 (collagen type VI alpha 3 chain)
- CPA3 (carboxypeptidase A3)
- CPS1 (carbamoyl-phosphate synthase 1)
- DDX3Y (DEAD-box helicase 3 Y-linked)
- FABP7 (fatty acid binding protein 7)
- FBLN1 (fibulin 1)
- FBN2 (fibrillin 2)
- FLRT2 (fibronectin leucine rich transmembrane protein 2)
- GJA1 (gap junction protein alpha 1)
- GSAP (gamma-secretase activating protein)
- HMGA2 (high mobility group AT-hook 2)
- HP (haptoglobin)
- IGF2BP3 (insulin like growth factor 2 mRNA binding protein 3)
- IGFBP7 (insulin like growth factor binding protein 7)
- JARID2 (jumonji and AT-rich interaction domain containing 2)
- KAT6A (lysine acetyltransferase 6A)
- KCNK3 (potassium two pore domain channel subfamily K member 3)
- KCTD3 (potassium channel tetramerization domain containing 3)
- KDM5D (lysine demethylase 5D)
- KMO (kynurenine 3-monooxygenase)
- LEF1 (lymphoid enhancer binding factor 1)
- LRIG1 (leucine rich repeats and immunoglobulin like domains 1)
- MALT1 (MALT1 paracaspase)
- MAN2A1 (mannosidase alpha class 2A member 1)
- MAP1B (microtubule associated protein 1B)
- MED13 (mediator complex subunit 13)
- MLPH (melanophilin)
- MS4A1 (membrane spanning 4-domains A1)
- MYH10 (myosin heavy chain 10)
- MYO10 (myosin X)
- NR2F2 (nuclear receptor subfamily 2 group F member 2)
- NRIP1 (nuclear receptor interacting protein 1)
- PBX3 (PBX homeobox 3)
- PHACTR2 (phosphatase and actin regulator 2)
- PHLDA1 (pleckstrin homology like domain family A member 1)
- PIP4K2A (phosphatidylinositol-5-phosphate 4-kinase type 2 alpha)
- PLXNC1 (plexin C1)
- PRRC2C (proline rich coiled-coil 2C)
- PSD3 (pleckstrin and Sec7 domain containing 3)
- PTPN12 (protein tyrosine phosphatase non-receptor type 12)
- PTPRZ1 (protein tyrosine phosphatase receptor type Z1)
- RAB38 (RAB38, member RAS oncogene family)
- RAD51C (RAD51 paralog C)
- RRM2 (ribonucleotide reductase regulatory subunit M2)
- SERPINB2 (serpin family B member 2)
- SLC25A13 (solute carrier family 25 member 13)
- SLC35F2 (solute carrier family 35 member F2)
- SLC39A8 (solute carrier family 39 member 8)
- SVIL (supervillin)
- TGFBI (transforming growth factor beta induced)
- TGFBR2 (transforming growth factor beta receptor 2)
- TIMM9 (translocase of inner mitochondrial membrane 9)
- TLE1 (TLE family member 1, transcriptional corepressor)
- TMF1 (TATA element modulatory factor 1)
- TNC (tenascin C)
- TNPO1 (transportin 1)
- TYRP1 (tyrosinase related protein 1)
- UBE3C (ubiquitin protein ligase E3C)
- VCAN (versican)
- VSNL1 (visinin like 1)
- WASHC4 (WASH complex subunit 4)
- WWTR1 (WW domain containing transcription regulator 1)
- ZMIZ1 (zinc finger MIZ-type containing 1)
